Organism: Rattus norvegicus
Source: Enrichr library TG GATES 2020
Set type: genes differentially expressed in rat or human cells and tissues after a compound
Resource: https://toxico.nibiohn.go.jp/english/

Genes (52):
- Gstm3 (glutathione S-transferase mu 3)
- Cyp2j4 (cytochrome P450, family 2, subfamily j, polypeptide 4)
- Cdkn1a (cyclin-dependent kinase inhibitor 1A)
- Nfil3 (nuclear factor, interleukin 3 regulated)
- Epha2 (Eph receptor A2)
- Hycc2 (hyccin PI4KA lipid kinase complex subunit 2)
- Rbm39 (RNA binding motif protein 39)
- Cryz (crystallin zeta)
- Ccdc127 (coiled-coil domain containing 127)
- Spink1 (serine peptidase inhibitor, Kazal type 1)
- LOC100912151
- Cyb5b (cytochrome b5 type B)
- Ldhb (lactate dehydrogenase B)
- Jund (JunD proto-oncogene, AP-1 transcription factor subunit)
- Ccdc77 (coiled-coil domain containing 77)
- Klf3 (KLF transcription factor 3)
- Abtb3 (ankyrin repeat and BTB domain containing 3)
- Tsc22d1 (TSC22 domain family, member 1)
- Ugt2b1 (UDP glucuronosyltransferase 2 family, polypeptide B1)
- Zfp207 (zinc finger protein 207)
- Top2a (DNA topoisomerase II alpha)
- Strbp (spermatid perinuclear RNA binding protein)
- Rnf125 (ring finger protein 125)
- Serpina7 (serpin family A member 7)
- Pde4b (phosphodiesterase 4B)
- Sybu (syntabulin)
- Sass6 (SAS-6 centriolar assembly protein)
- Pklr (pyruvate kinase L/R)
- Zfp90 (zinc finger protein 90)
- Slc25a15 (solute carrier family 25 member 15)
- Kcnj15 (potassium inwardly-rectifying channel, subfamily J, member 15)
- Kcnj8 (potassium inwardly-rectifying channel, subfamily J, member 8)
- Pdk4 (pyruvate dehydrogenase kinase 4)
- Spring1 (SREBF pathway regulator in golgi 1)
- Cul2 (cullin 2)
- Hyls1 (HYLS1, centriolar and ciliogenesis associated)
- Stard13 (StAR-related lipid transfer domain containing 13)
- Cdc20 (cell division cycle 20)
- Rhpn2 (rhophilin, Rho GTPase binding protein 2)
- Micu2 (mitochondrial calcium uptake 2)
- Scd (stearoyl-CoA desaturase)
- Slc26a8 (solute carrier family 26 member 8)
- Foxa3 (forkhead box A3)
- Skil (SKI-like proto-oncogene)
- Crebbp (CREB binding lysine acetyltransferase)
- Sema6a (semaphorin 6A)
- Ip6k2 (inositol hexakisphosphate kinase 2)
- Smc4 (structural maintenance of chromosomes 4)
- Slc25a25 (solute carrier family 25 member 25)
- Bhlhe40 (basic helix-loop-helix family, member e40)
- Cenpf (centromere protein F)
- Nqo1 (NAD(P)H quinone dehydrogenase 1)

Gene set: 3d PAP
